# CRCGN017_MCF10A.WT.HP_24H:C12

Organism: Homo sapiens
Source: Harmonizome dataset Carcinogenome Chemical Perturbation Carcinogenicity Signatures
Set type: small molecule perturbation
Association: gene-small molecule perturbation associations by differential expression of gene following small molecule perturbation
Measurement: gene expression by L1000 assay

lg100268 1.11 um perturbation at 24 h in MCF10A.WT.HP (Carcinogenome)

Increased expression (21):
- TATDN2 (TatD DNase domain containing 2)
- ABHD4 (abhydrolase domain containing 4, N-acyl phospholipase B)
- DDX42 (DEAD-box helicase 42)
- TBPL1 (TATA-box binding protein like 1)
- RSU1 (Ras suppressor protein 1)
- LSM6 (LSM6 homolog, U6 small nuclear RNA and mRNA degradation associated)
- TCEA2 (transcription elongation factor A2)
- SNX11 (sorting nexin 11)
- LSM3 (LSM3 homolog, U6 small nuclear RNA and mRNA degradation associated)
- PSTPIP1 (proline-serine-threonine phosphatase interacting protein 1)
- NUP37 (nucleoporin 37)
- TEX10 (testis expressed 10)
- CCNF (cyclin F)
- PSMC6 (proteasome 26S subunit, ATPase 6)
- FCHO1 (FCH and mu domain containing endocytic adaptor 1)
- NDUFAF1 (NADH:ubiquinone oxidoreductase complex assembly factor 1)
- HOXA10 (homeobox A10)
- ATP5F1C (ATP synthase F1 subunit gamma)
- CBX1 (chromobox 1)
- CNRIP1 (cannabinoid receptor interacting protein 1)
- ERO1A (endoplasmic reticulum oxidoreductase 1 alpha)

Decreased expression (17):
- S100A8 (S100 calcium binding protein A8)
- TARBP1 (tRNA guanosine 2 -O-methyltransferase TARBP1)
- KIF14 (kinesin family member 14)
- TES (testin LIM domain protein)
- CD44 (CD44 molecule (IN blood group))
- SGK1 (serum/glucocorticoid regulated kinase 1)
- LYPLA1 (lysophospholipase 1)
- MT2A (metallothionein 2A)
- CTNND1 (catenin delta 1)
- IGFBP7 (insulin like growth factor binding protein 7)
- HS2ST1 (heparan sulfate 2-O-sulfotransferase 1)
- MAPKAPK3 (MAPK activated protein kinase 3)
- MT1X (metallothionein 1X)
- ATP6V1H (ATPase H+ transporting V1 subunit H)
- ERBB2 (erb-b2 receptor tyrosine kinase 2)
- KRT14 (keratin 14)
- NGRN (neugrin, neurite outgrowth associated)
